# DNAL4

Organism: Homo sapiens
Source: Harmonizome dataset CM4AI KOLF21J CRISPRi Gene Perturbation Atlas
Set type: gene perturbation
Association: gene-gene perturbation associations by differential expression of gene A following perturbation of gene B
Measurement: gene expression by RNA-seq

dynein, axonemal, light chain 4. This gene encodes an axonemal dynein light chain which functions as a component of the outer dynein arms complex. This complex acts as the molecular motor that provides the force to move cilia in an ATP-dependent manner. The encoded protein is expressed in tissues with motile cilia or flagella and may be involved in the movement of sperm flagella. [provided by RefSeq, Dec 2014] (NCBI Entrez Gene Database, 10126)

Increased expression (240):
OAS1, OR52H1, TEX13B, MAGEA2, PDIA2, TM4SF4, SOX14, OSR2, PAX3, TLX2, VWA5B2, IYD, CEMP1, ATP13A5, DNMT3L, GRXCR1, FAM3D, P2RY6, GPR4, FOLR1, COL20A1, CD6, SSTR5, ASPA, AIRE,
KLLN, HMX1, ACY3, SPACA5, MPP4, OIT3, ITIH2, SERTM1, MYO1G, BFSP2, CRYGN, SLC23A3, GUCY2D, CACNG1, OR1L6, RGPD4, KCNE4, CD68, SPINK13, SLC44A2, ZNF804B, SCPPPQ1, H2BC1, OTOF, GBP6,
BEND2, PNLIPRP3, PNLIPRP1, RD3, FRG2C, SMPX, CCDC187, DUSP29, CBY2, SPMIP7, PNMA6F, PRR20G, TBC1D3I, LITAFD, ZNF593OS, CFAP97D2, RHEX, TMEM238L, SAG, ASB5, ATP2B3, LOC124905976, C1QTNF9, IL5, TMEM235,
TNFRSF17, CLDN5, CLDN2, PCDHB10, PABPC3, C9, FMR1NB, BDKRB1, XKR3, UGT2B7, KHDC1L, LRRN4CL, UGT2A1, HNF1A, ASIC3, GPR132, PTPRC, NT5DC4, HK3, KLK6, ALDH3A1, DEFB134, PRM1, AGAP2, FBXO47,
ERVV-1, SERPINB2, CIB4, LRRC31, HLA-DQA1, NUTM2F, ZNF541, CPA1, SUFU, OTOP2, TMEM31, FIGLA, CTSS, TRIM29, GRB14, UBXN10, MESP1, ERICH6B, C4BPA, ADCY4, TEKT1, GPD1, SLC36A2, PITX2, MAGEB17,
HIGD1C, TEKT5, FAM81B, ST8SIA4, CCDC83, MMP3, PAGE4, TTC24, P2RX1, TGM6, UGT2B11, HRCT1, ADAM29, GPRC5D, LAMB3, TGM5, CEACAM20, SDSL, MAD1L1, HELZ, CCNE2, PLPPR5, MTLN, IFITM2, ZSCAN32,
ZNF90, C9orf40, CACNA1E, ELOVL2, SRSF12, EPS15L1, PHF7, TMEM63A, PPP3CA, EIF4G3, FAM53C, GCNA, NTN1, TMEFF1, FBXL2, RIC8B, MITF, CCDC66, SLC9A5, GMPS, RIBC1, ARAP1, SGSM2, RPS6KA2, LGALS4,
CPNE4, EEPD1, GPATCH2, LEP, ASAH2, EFEMP2, FAM228A, STRA6, ALG11, TMEM267, CPED1, CPLANE2, OAS3, FOXP2, ZC2HC1B, CFAP43, GABRR2, C1QTNF3, MOSPD3, AARD, ATP13A2, SMAGP, RASSF1, COPG2, SLC25A16,
SMPDL3B, HNRNPLL, STAMBPL1, METTL25, L3MBTL2, VAV2, CREG1, SENP5, CAMKK1, C2CD2, MNS1, LSG1, OSBPL8, STK32A, FH, ANKRD6, PVR, ECHS1, YWHAH, H4C16, ADH4, JAG2, OSGIN2, CCDC88C, AXL,
PPP1R13L, SYNC, RFX7, SF3B1, GRIPAP1, EXOSC1, MRPS18C, YARS2, PDIK1L, MRPL36, EIF4E3, WASHC2A, MTOR, TM7SF2, GRTP1

Decreased expression (116):
KIF1C-AS1, TRPV3, RGPD6, ATOH7, GSTT2, TGM1, BPIFC, TEX38, SPOCK2, APOL6, CELA2B, CEACAM16, SULT1A3, USP26, GJA3, C17orf113, LOC124903233, CFAP276, H2AC1, RTL5, PLAAT4, SMIM38, ALG10B, SPDYC, SUMO4,
CLIP4, CXCR4, CDK11B, GPRC6A, CER1, ZNF837, COL6A5, SERPINB5, TSPAN16, CEL, TPPP2, SLC36A3, ART4, MXRA5, LLGL1, SLC25A3, PSMB1, ERBB4, RSAD1, EVL, TST, OAZ2, ATP6V0D1, RPL10, KLF3,
KCNN1, MAP6, RIT1, IFNAR1, UBE2B, TMEM41A, DIPK2A, BTN2A2, TUB, PTDSS1, GATD1, RPLP1, ZNF81, DENND2B, C21orf58, TSLIG3C, PTPN4, AURKB, RBM47, TLR2, TNFSF9, MRPL38, BCAS1, ARHGEF33, SPATA24,
TOP6BL, SEM1, LRRC51, DSEL, TRIM6, CDS2, NFKBIA, EEF2, SRI, EFNA1, PLA2G2A, C9orf43, LMNTD1, NOS3, RBM44, GINS1, RPS16, CHIC2, RPL13, UBTD2, FRMPD1, ARHGAP35, STXBP5, TTYH3, MPC2,
PSMC5, RPL24, MRPL15, NMD3, OGT, EIF2S2, BOP1, AP1M1, HACL2, INKA2, LARP7, TIGD7, UBE2O, RPLP2, TCHP, EFCAB6
